Set: LJP006 A375 24H-KIN001-043-10
Species: Homo sapiens
Database: Enrichr library LINCS L1000 Chem Pert
Set type: genes differentially expressed after treatment with a drug or compound
Resource: https://clue.io/

Up-regulated or higher (131):
NR4A2 VEGFA PTGS2 DYRK3 TFPI2 PPIB BMP4 NUCB2 FICD CXCL8 TNFRSF10B SLC39A14 ACBD3 CLGN SLC3A2 CYB561 CFB KLF6 RRAGD NR4A3 WFS1 RELB FHL2 CEBPG NFKBIA
ARHGEF2 CCNA1 CARS1 CDR2L CYLD BHLHE40 CDKN2A STC2 TRIB3 CDKN1A AGT ASS1 GOT1 IL6 XBP1 HERPUD1 GARS1 ATF4 CPE SHMT2 GORASP2 ASNS WARS1 XPOT IGHM
WIPI1 PMAIP1 KDELR3 MANF EGR1 YARS1 EPRS1 FKBP11 C3 PDE4DIP HMGCS1 GCH1 P4HB HBEGF MSLN DNAJB9 MAFF CXCL5 NFIL3 HSPA6 RAP1GAP ARMCX3 INPP1 PCK2 DDIT3
FOSB PSAT1 TNFAIP3 CXCL2 TARS1 BRD2 NEAT1 HSPA9 JUN SLC7A11 GADD45A FKBP14 AKAP17A AP3D1 LTF CLU SEL1L3 PLK2 USP36 SARS1 HMOX1 CTH TCF25 HYOU1 SSR4
GDF15 CHAC1 PYCR1 SLC7A1 NUPR1 NARS1 SLPI HSP90B1 SRPRB PIK3C2B CXCL3 SQSTM1 SLC30A1 FOLR1 ODC1 DUSP1 IFRD1 RABGGTB ALDH2 CXCL13 PPP1R15A CHI3L1 INSIG1 HSPA13 HP
UFM1 HSPA5 SDF2L1 MAP1LC3B RRP12 ATF3

Down-regulated or lower (190):
ADI1, ALDH1A3, ANP32E, APOD, ARHGDIB, ASF1B, ASPM, ATAD2, AURKA, AURKB, AZGP1, BIRC5, BLOC1S1, BNIP3L, BUB1, BUB1B, CAV1, CCNA2, CCNE2, CCNF, CD59, CD9, CDCA3, CDH19, CDK1,
CDK6, CDKN3, CEACAM1, CEACAM5, CENPA, CENPE, CENPF, CENPU, CEP55, CNN3, COL1A2, COL3A1, COL4A1, COL4A2, COL5A2, COL9A3, CSGALNACT1, CTSH, DCK, DCN, DEK, DHFR, DHRS3, DLGAP5, DUT,
E2F8, EFEMP1, ENC1, EPHA3, ERBB3, ESPL1, F2R, FABP5, FABP7, FERMT1, FGFR3, FN1, FSTL1, FXYD3, FZD7, GGH, GINS1, GINS2, GTSE1, H2AX, H2AZ2, H4C3, HJURP, HMGB1, HMGB2,
HMGB3, HMMR, HNRNPA2B1, HOPX, ID4, IFI16, IGF1R, IGF2BP3, IGFBP5, ITGA6, ITGB5, JADE2, KIF11, KIF14, KIF15, KIF18B, KIF20A, KIF23, KIF4A, KRT13, KRT5, LAMA4, LBR, LMNB1, LUM,
MAD2L1, MARCKSL1, MCAM, MCM2, MCM4, MCM5, MCM7, MEGF9, MELK, MGP, MKI67, MSH2, MTERF3, NCAPD2, NCAPG, NDC80, NEIL3, NEK2, NETO2, NID1, NREP, NUSAP1, OIP5, PBK, PCLAF,
PCNA, PDGFD, PLAT, PLBD1, PLK1, POLE2, POSTN, PRC1, PRSS23, PSRC1, PTPRZ1, RACGAP1, RAD21, RAD51AP1, RAD54B, RGS5, RIN2, RRM2, SAP30, SERPINA3, SERPINB3, SFRP1, SHROOM2, SKP2, SLC26A2,
SMAD3, SMC2, SMC4, SNX10, SORL1, SOX10, SPARC, SPARCL1, SPC25, SRSF3, STMN1, STON1, SYNM, TBL1XR1, TCF4, TCN1, TFAP2C, TGFBI, TGM2, TIAM1, TIMP3, TMEM50A, TMPO, TMPRSS11E, TMSB15A,
TMSB15B, TNS3, TOP2A, TPX2, TRMT5, TTK, TUBA1A, TUBB4B, UBE2C, VCAN, VRK1, WNT5A, WWTR1, YWHAE, ZBTB16
